Set: Effect Chka Knockdown C4-2 GSE63700 1
Species: Homo sapiens
Database: Enrichr library RNAseq Automatic GEO Signatures Human
Study: GSE63700
Set type: genes differentially expressed between conditions of a GEO RNA-seq study

Up-regulated or higher (250):
KIF15 MOCS1 CDC25C RFC2 ZNF714 CDCA5 TUBA1B MYBL2 PACS1 GINS1 CKS1B NCAPH TYMS SPDL1 MRPS27 HMGB2 MPV17L2 RAD54B KIF23 KIF20A SHCBP1 EIF4G2 CENPU KCTD20 PSMC3IP
CDCA7L IGF1 BUB1B C1orf198 MCM5 RANBP1 ESCO2 WDHD1 MCM10 NDC80 MDC1 CKAP2 SLC39A10 GUCD1 ZDHHC18 LIN9 CKAP2L ELOA TXNDC5 SASS6 STK40 CDC20 STARD7 RAD54L MASTL
MAML1 TPX2 TIMELESS P4HB HYOU1 TPD52 KLHL42 ZWINT AAGAB MCM7 CTSC M6PR IDH2 USP28 ODC1 DEPDC1 FANCI SUV39H1 SCML2 HMMR DAP C11orf24 FAM222B DIABLO GTSE1
LY6E PTAR1 STIL SETD7 CFL1 TPP1 XRCC6 TAF13 ATPAF1 DUSP3 PARPBP PGD KIF2C PNRC2 R3HDM1 SKA2 RALB CHKA CENPE TACC3 SEC23A RAD18 FEM1A MUL1 MFAP3
FANCD2 LBR ICMT GINS4 CDT1 SEC61A1 ACSS2 DNAJC9 RACGAP1 SENP5 PPT1 PLK1 ADGRG6 ATAD2 RPN2 FNDC3B DEPDC1B BARD1 CENPO SMKR1 FOXM1 SRSF4 RFC1 NCAPG CEP55
CHAMP1 KANK2 FADS1 PDIA4 UNG SMARCD1 E2F7 SLC20A1 DDIAS SKA3 TRIP13 CCNB2 MTFR2 MCM4 ORC1 MMS22L PIMREG ATP1B3 HJURP DTL AURKA PIGT TK1 PRC1 KIFC1
PCNA CCNA2 CDK2 BUB1 DEK VRK1 CDCA8 YWHAH SMC2 GLE1 CHEK1 DNAJC1 NUSAP1 NCAPD2 ARL6IP1 MCM3 PLEKHA1 NCSTN ANLN ASF1B RTN3 RRM2 ST6GALNAC1 MCMBP RRP15
NF2 ESPL1 SGO2 EFCAB14 HACD2 CDC45 CDC6 STRADB DIAPH3 AREL1 NEK2 JPT2 MANF TMEM109 SELENOI RPN1 LARS2 MED28 TMPO SACK1D CIP2A PABPC4 ZWILCH ECT2 TOP2A
PEA15 KNSTRN TMEM245 UBE2C ZNF678 SPC24 HMGB1 CALR SKP2 BAG1 HSPA5 MELK UBFD1 MCM2 TRIM59 C5orf22 DLGAP5 REEP4 NCAPD3 CHAF1A MPHOSPH6 MARVELD1 TMEM185B TMX4 KIF20B
E2F2 RBPJ CASP2 TMEM41B ELOVL7 GTPBP1 NEMP1 WBP11 LCLAT1 URI1 GCH1 SMC4 TUB SF3A3 AURKB EXO1 MYO1C FANCG MSN RAD51 TOPBP1 UHRF1 BRCA1 CDC27 BIRC5

Down-regulated or lower (250):
IFT172, ASS1, PRR13, SELENOP, MRAS, ETFDH, NCDN, COL6A1, MYCL, MLYCD, NME5, CHMP2A, FBLN2, COL6A2, MMP24OS, DEAF1, CFAP251, PCGF3, C11orf71, NPTXR, FAM217B, NEK11, DNASE2B, KCTD7, NKX3-1,
ARL8B, CTBS, GASK1B, DIPK1B, NEU1, C5orf24, OAT, PCF11, NAT14, H3C10, SCP2, CAPN2, PCCB, RASGEF1C, PLEKHB1, KIAA0513, BRD3OS, AQP3, ALCAM, C12orf76, PPP2R5B, ZNF28, TNFRSF10D, ENTREP2, GRAMD1C,
APLP1, MAP3K13, ICA1, CFAP263, CALML4, DYNLT2, HOMER3, DEPTOR, FTL, ZNF776, AGT, SERINC5, OSCP1, WASHC2FP, VPS37B, DNPH1, SLC39A11, IFT140, H3C6, PRKN, RNF125, IFT22, ACSS3, SMIM13, GSTA1,
STRADA, IQCH, MAFB, IGF2, YBEY, PSD4, TLCD5, STBD1, ST6GAL1, TIGD1, HS1BP3, CAPN13, TRIM7, BRI3, DSEL, ENDOV, CASTOR1, CLN8, DNAL4, ACSL6, BIN1, HSDL2, LGALS3BP, USPL1, ELK3,
RTN1, SLC22A23, SLC11A1, ZNF580, COL5A1, EEF1AKMT3, GNG7, FGFBP3, PMS2, NPPC, TSPYL4, NREP, ATOH7, WDR31, CLUL1, SCAMP5, SOCS2, ANKRD13C-DT, SLC44A4, CABP4, WASHC2A, KCND3, PPM1H, RNASET2, ZNF480,
PPP1R16A, TCEAL8, ZNF528, PAM, TST, CORO1B, ABCG1, SCAND1, KIF9, NOVA1, ZNF83, VGF, TSC22D1, KLHL12, NBR2, CLEC11A, ST3GAL1, EML2, MPZL3, OXLD1, MIOS, DNAJB2, DHRS12, USP54, FUT8,
SNX10, SLC44A3, THNSL2, TCP11L2, ZNF487, AP1M2, HBP1, GDI1, ECH1, MAP1LC3B, MTERF1, EID2B, ABRAXAS1, BCAM, ZBED11, PTPN6, ADPRHL1, IFNGR2, DYNC2LI1, RORC, F12, SLC33A2, H2BC21, CDK5R1, DPP3,
SPTLC3, FN3K, KIFAP3, NAT1, ARL3, MAPT, PHYH, ELFN2, AP1S1, GLYATL1, INHBB, FBXO32, PNMA6A, CC2D1B, FABP6, LDLRAD1, THNSL1, ZSCAN30, CAMK1D, LRRC27, FAM229B, PPP1R3B, CKMT1B, ENHO, SUSD2,
XPNPEP3, LDHD, ZNF880, SUSD4, RP11-573D15.1, TMEM59L, PIGZ, FMO4, NEBL, LMLN, MYL9, SRSF8, ADCY7, WDR13, ETNK1, CIPC, PPIP5K2, ARL2BP, WDR5B, RSPH1, SESN3, KLHL27, IFTAP, BAMBI, KBTBD11,
CHST2, ZNF585A, ENC1, ZNF585B, DMGDH, SPAG7, ZNF117, WNT10A, SLC67A1, PLD3, OTUB1, TTLL1, SYTL2, LHPP, RP1-152L7.5, ADGRB2, BBS5, KCNG1, CSMD1, LDOC1, NGEF, GNPDA1, TMEM106B, IFI35, FNDC10
